# CPC001 VCAP 6H-zd 7155 hydrochloride-10.0

Organism: Homo sapiens
Source: Enrichr library LINCS L1000 Chem Pert
Set type: genes differentially expressed after treatment with a drug or compound
Resource: https://clue.io/

Up-regulated or higher (7):
MBNL1, CEP135, OTOF, MTMR7, ADRA1A, MACF1, NRG1

Down-regulated or lower (5):
ABCA5, TMCO1, GZMK, BAX, SKIC2
